# SMCHD1

Organism: Homo sapiens
Source: CM4AI KOLF21J CRISPRi Gene Perturbation Atlas, Harmonizome

Up-regulated genes (240):
ABCA6, ABRAXAS2, ACAD11, ACER3, ACOT12, ACOX2, ADGRA1, ADRB1, AGAP2, AMER2, AMIGO3, ANKRD33, ANKRD65, ARHGDIG, ARSF, BATF, BIRC3, BMP3, C1orf141, C1QTNF9, C2CD4A, C2orf78, C5AR2, C5orf52, CARD9,
CASP4, CATSPERH, CCDC166, CDC20B, CDCA7, CDK5R2, CELA3A, CELF3, CELF5, CFHR4, CGREF1, CHADL, CHRDL2, CIMAP1A, CLEC12A, COMP, COX6A2, CPLX1, CREB3L3, CSNK2A2IP, CST5, CTAGE9, CUL7, CYP1A1, CYP4F12,
CYP4Z1, DESI1, DGAT2L6, DMRT2, DNAAF6, DNAJA2, DNASE1L2, DPEP2NB, DRC3, DYTN, ECD, EHF, ELOVL6, EMILIN2, ENDOU, ERICH4, ERICH6B, FAM163A, FCGR2B, FCMR, FGF21, FOLR1, FPR2, FRMD5, GABRR2,
GDAP1, GHRH, GOLGA6A, GPBAR1, GPR21, GPR37, GPR55, GPRC6A, GREB1, H2AC1, H2BC1, H3-5, H3-7, H4C4, HEMK1, HIPK4, HRCT1, IL1RAP, IL31RA, IL33, INSRR, ITIH2, ITSN1, KCNC2, KIZ,
KLF1, KLK6, KLRF2, KRT72, KRT80, LARGE1, LATS2, LCN1, LCN10, LCT, LETMD1, LOC124906010, LOC124906892, LPO, LRP11, LRRC10B, LRRC36, LY6H, MAB21L3, MAB21L4, MAPK8, MCHR1, METAP2, MFAP4, MICAL1,
MYH8, MYMK, NANOGNB, NBEAL2, NBPF3, NCAPG2, NEURL3, NLRP5, NPFFR1, NPIPA3, NPY2R, NRGN, NUTM2F, NYX, OAS2, OLFM1, OR51D1, OR8D4, OSGIN1, OTC, OTOP3, P2RY13, PADI6, PALMD, PCDHGA3,
PDZD9, PEX5, PGR, PHKG1, PHLPP1, PITX1, PITX2, PLCH2, PLVAP, PNPLA1, POLR3G, POU2AF2, PPDPFL, PPY, PRAC1, PRAP1, PRDM13, PRR15, PRR35, PXT1, RAB7B, REELD1, REST, RETREG1, RFPL2,
RGPD3, RGPD4, RGS11, RLBP1, ROPN1B, RSAD2, RSPO1, S100A3, S100B, SCD, SFTPA2, SIGMAR1, SLC10A5, SLC15A5, SLC22A14, SLC22A24, SLC38A4, SLC5A7, SLC6A5, SMIM3, SMIM35, SMIM43, SMPD1, SNAI2, SNRNP200,
SPATA46, SPINK13, SPP2, ST6GALNAC2, STEAP2, STRA8, SYT6, TACSTD2, TAFA1, TAL2, TAS2R46, TCHH, THRSP, THTPA, TMEM82, TMOD4, TMPRSS11A, TMTC1, TNFSF10, TREM2, TRIM55, TRIM67, TRMT13, TRPV6, TSHZ1,
TXNRD2, UGT1A8, UNK, VIT, VTCN1, VTN, ZFP92, ZNF140, ZNF415, ZNF496, ZNF502, ZNF546, ZNF577, ZNF707, ZSCAN20
